Set: CPC007 HCC515 6H-trichostatin a-10.0
Species: Homo sapiens
Database: Enrichr library LINCS L1000 Chem Pert
Set type: genes differentially expressed after treatment with a drug or compound
Resource: https://clue.io/

Up-regulated or higher (123):
- ETV2 (ETS variant transcription factor 2)
- CCNA1 (cyclin A1)
- CA12 (carbonic anhydrase 12)
- GOLGA1 (golgin A1)
- ARID4B (AT-rich interaction domain 4B)
- ATP5MJ (ATP synthase membrane subunit j)
- HERC6 (HECT and RLD domain containing E3 ubiquitin protein ligase family member 6)
- GRK6 (G protein-coupled receptor kinase 6)
- APOE (apolipoprotein E)
- CYP2R1 (cytochrome P450 family 2 subfamily R member 1)
- MPIG6B (megakaryocyte and platelet inhibitory receptor G6b)
- CCDC59 (coiled-coil domain containing 59)
- HAUS5 (HAUS augmin like complex subunit 5)
- ARG2 (arginase 2)
- ELK1 (ETS transcription factor ELK1)
- ZSCAN32 (zinc finger and SCAN domain containing 32)
- EXOG (exo/endonuclease G)
- RAB3GAP2 (RAB3 GTPase activating non-catalytic protein subunit 2)
- BNIP3 (BCL2 interacting protein 3)
- AKAP8L (A-kinase anchoring protein 8 like)
- GLP1R (glucagon like peptide 1 receptor)
- FOSL2 (FOS like 2, AP-1 transcription factor subunit)
- RADX (RPA1 related single stranded DNA binding protein, X-linked)
- CORO1A (coronin 1A)
- NPAS2 (neuronal PAS domain protein 2)
- GULP1 (GULP PTB domain containing engulfment adaptor 1)
- ATN1 (atrophin 1)
- ART3 (ADP-ribosyltransferase 3 (inactive))
- H2AX (H2A.X variant histone)
- ARHGAP28 (Rho GTPase activating protein 28)
- CD1B (CD1b molecule)
- AKR1C2 (aldo-keto reductase family 1 member C2)
- COPS7B (COP9 signalosome subunit 7B)
- PLS1 (plastin 1)
- CHRDL1 (chordin like 1)
- C11orf71 (chromosome 11 open reading frame 71)
- ABRAXAS2 (abraxas 2, BRISC complex subunit)
- KCNAB1 (potassium voltage-gated channel subfamily A regulatory beta subunit 1)
- RNH1 (ribonuclease/angiogenin inhibitor 1)
- TMEM97 (transmembrane protein 97)
- MEST (mesoderm specific transcript)
- HMOX2 (heme oxygenase 2)
- OR10J1 (olfactory receptor family 10 subfamily J member 1)
- FBXO24 (F-box protein 24)
- ANGEL2 (angel homolog 2)
- ATF4 (activating transcription factor 4)
- GSTM1 (glutathione S-transferase mu 1)
- DNMT3L (DNA methyltransferase 3 like)
- CRTAP (cartilage associated protein)
- KCNQ1 (potassium voltage-gated channel subfamily Q member 1)
- BMP15 (bone morphogenetic protein 15)
- CCNA2 (cyclin A2)
- COPS8 (COP9 signalosome subunit 8)
- PRAF2 (PRA1 domain family member 2)
- NPY (neuropeptide Y)
- APAF1 (apoptotic peptidase activating factor 1)
- ITPR2 (inositol 1,4,5-trisphosphate receptor type 2)
- ASCC3 (activating signal cointegrator 1 complex subunit 3)
- FOXC2 (forkhead box C2)
- DNASE1L3 (deoxyribonuclease 1L3)
- PHGDH (phosphoglycerate dehydrogenase)
- GMFB (glia maturation factor beta)
- DBH (dopamine beta-hydroxylase)
- COL1A1 (collagen type I alpha 1 chain)
- CTNNA1 (catenin alpha 1)
- DHRS12 (dehydrogenase/reductase 12)
- COPZ2 (coat protein complex I subunit zeta 2)
- ALDH7A1 (aldehyde dehydrogenase 7 family member A1)
- DNAH3 (dynein axonemal heavy chain 3)
- HES1 (hes family bHLH transcription factor 1)
- ALDH9A1 (aldehyde dehydrogenase 9 family member A1)
- ISOC1 (isochorismatase domain containing 1)
- ZNF593 (zinc finger protein 593)
- GNB5 (G protein subunit beta 5)
- CTBP1 (C-terminal binding protein 1)
- NABP2 (nucleic acid binding protein 2)
- DBR1 (debranching RNA lariats 1)
- ALDOA (aldolase, fructose-bisphosphate A)
- ORC1 (origin recognition complex subunit 1)
- APBA1 (amyloid beta precursor protein binding family A member 1)
- ETHE1 (ETHE1 persulfide dioxygenase)
- NMRK1 (nicotinamide riboside kinase 1)
- MAP3K4 (mitogen-activated protein kinase kinase kinase 4)
- PRAMEF11 (PRAME family member 11)
- CPNE6 (copine 6)
- COL18A1 (collagen type XVIII alpha 1 chain)
- CRISP1 (cysteine rich secretory protein 1)
- CCR9 (C-C motif chemokine receptor 9)
- CLEC1B (C-type lectin domain family 1 member B)
- DST (dystonin)
- ETAA1 (ETAA1 activator of ATR kinase)
- XK (X-linked Kx blood group antigen, Kell and VPS13A binding protein)
- TGFBR2 (transforming growth factor beta receptor 2)
- TBKBP1 (TBK1 binding protein 1)
- DCLK1 (doublecortin like kinase 1)
- HSPH1 (heat shock protein family H (Hsp110) member 1)
- DICER1 (dicer 1, ribonuclease III)
- ASAP3 (ArfGAP with SH3 domain, ankyrin repeat and PH domain 3)
- FAH (fumarylacetoacetate hydrolase)
- NSG2 (neuronal vesicle trafficking associated 2)
- TEDC2 (tubulin epsilon and delta complex 2)
- DAPK1 (death associated protein kinase 1)
- CCDC144A (coiled-coil domain containing 144A)
- ZNF586 (zinc finger protein 586)
- FBN1 (fibrillin 1)
- PRCP (prolylcarboxypeptidase)
- UBE2C (ubiquitin conjugating enzyme E2 C)
- HNF4A (hepatocyte nuclear factor 4 alpha)
- MELK (maternal embryonic leucine zipper kinase)
- PGM1 (phosphoglucomutase 1)
- CUL4B (cullin 4B)
- IGHM (immunoglobulin heavy constant mu)
- CACNA1D (calcium voltage-gated channel subunit alpha1 D)
- ATP6V0A2 (ATPase H+ transporting V0 subunit a2)
- KCNC3 (potassium voltage-gated channel subfamily C member 3)
- DSG2 (desmoglein 2)
- DRP2 (dystrophin related protein 2)
- ESYT1 (extended synaptotagmin 1)
- AZU1 (azurocidin 1)
- GADD45A (growth arrest and DNA damage inducible alpha)
- NARS1 (asparaginyl-tRNA synthetase 1)
- BEST2 (bestrophin 2)
- DLGAP2 (DLG associated protein 2)

Down-regulated or lower (125):
ABCF2, ACVR1, ADAMTS12, ADAMTS6, ADM, ADSL, AKR1C1, AKTIP, ALX3, ANKRD2, AP3D1, APAF1, APC2, ARHGAP25, ARHGAP33, ARHGEF17, ARHGEF7, ARID4B, ASGR1, ASMT, ASMTL-AS1, ASPN, ATP6V0E1, ATXN7L1, AUP1,
B3GALT1, BAHCC1, BAX, BCKDK, BCL10, BCR, BFSP1, BHLHE40, BMP4, BMP7, BTG3, CALM1, CAPZB, CASKIN2, CASP3, CAV2, CCL18, CCN1, CDC14A, CDX1, CISD1, CLCNKB, CLEC4M, COMT, CORIN,
CRB1, CRHR2, CROCC, CSNK1A1, CYFIP2, CYTH1, DAXX, DDX3X, DEGS1, DMAC2L, DNAI2, DPF2, DPH5, DST, DTX3, DYNLT3, EIF3M, EMC7, ENO3, ERAP1, FAM120A, FAM234B, FAM32A, FBXO42, FGA,
FKBP1A, FOXI1, FXYD6, GART, GATA3, GFAP, GHITM, GLRX, GNL3L, GPR135, GRIN1, H2AC8, H3C8, HBB, HLA-DRA, HMCES, IFNA2, IL15, INF2, ING1, JMJD6, JPT2, KBTBD2, KIF14, LINC00574,
MAPK13, MIF, MVB12B, NPBWR2, NUP42, NUSAP1, OR7C1, PCM1, PGRMC1, PHKB, PRDX6, PYY, RRN3, SH3BP5, SHB, SMNDC1, SPTAN1, STAT5B, TARBP1, TSPAN6, TUBB6, UBE3C, WASHC3, XBP1, ZNF232
